Organism: Homo sapiens
Source: Harmonizome dataset Tahoe Therapeutics Tahoe 100M Perturbation Atlas
Set type: drug perturbation
Association: gene-drug perturbation associations by differential expression of gene following drug perturbation
Measurement: gene expression by RNA-seq

Increased expression (100):
- PLAT (plasminogen activator, tissue type)
- MT2A (metallothionein 2A)
- SPARC (secreted protein acidic and cysteine rich)
- DCBLD2 (discoidin, CUB and LCCL domain containing 2)
- VIM (vimentin)
- LOX (lysyl oxidase)
- GAPDH (glyceraldehyde-3-phosphate dehydrogenase)
- COL3A1 (collagen type III alpha 1 chain)
- FBXL7 (F-box and leucine rich repeat protein 7)
- ZBTB20 (zinc finger and BTB domain containing 20)
- IQGAP1 (IQ motif containing GTPase activating protein 1)
- RHOBTB3 (Rho related BTB domain containing 3)
- ANXA2 (annexin A2)
- HLA-B (major histocompatibility complex, class I, B)
- B2M (beta-2-microglobulin)
- DST (dystonin)
- TXNIP (thioredoxin interacting protein)
- STC1 (stanniocalcin 1)
- HERC4 (HECT and RLD domain containing E3 ubiquitin protein ligase 4)
- USP34 (ubiquitin specific peptidase 34)
- PODXL (podocalyxin like)
- MYADM (myeloid associated differentiation marker)
- ASH1L (ASH1 like histone lysine methyltransferase)
- COL1A2 (collagen type I alpha 2 chain)
- SCD (stearoyl-CoA desaturase)
- TTC3 (tetratricopeptide repeat domain 3)
- SMYD3 (SET and MYND domain containing 3)
- ANKRD36 (ankyrin repeat domain 36)
- BPTF (bromodomain PHD finger transcription factor)
- MYO9A (myosin IXA)
- PSD3 (pleckstrin and Sec7 domain containing 3)
- NAV1 (neuron navigator 1)
- PPFIBP1 (PPFIB scaffold protein 1)
- AKAP9 (A-kinase anchoring protein 9)
- EHBP1 (EH domain binding protein 1)
- ANKIB1 (ankyrin repeat and IBR domain containing 1)
- COL8A1 (collagen type VIII alpha 1 chain)
- ITGA2 (integrin subunit alpha 2)
- RASAL2 (RAS protein activator like 2)
- TFPI (tissue factor pathway inhibitor)
- OPTN (optineurin)
- BNIP3L (BCL2 interacting protein 3 like)
- VMP1 (vacuole membrane protein 1)
- CALM1 (calmodulin 1)
- PALM2AKAP2 (PALM2 and AKAP2 fusion)
- VPS13C (vacuolar protein sorting 13 homolog C)
- CTSB (cathepsin B)
- EGFR (epidermal growth factor receptor)
- DLG1 (discs large MAGUK scaffold protein 1)
- CHD9 (chromodomain helicase DNA binding protein 9)
- HDAC9 (histone deacetylase 9)
- TM4SF1 (transmembrane 4 L six family member 1)
- NFE2L1 (NFE2 like bZIP transcription factor 1)
- FBN1 (fibrillin 1)
- GOLGA2 (golgin A2)
- MAP4 (microtubule associated protein 4)
- ZNF148 (zinc finger protein 148)
- CALM2 (calmodulin 2)
- FNIP1 (folliculin interacting protein 1)
- AVL9 (AVL9 cell migration associated)
- MIB1 (MIB E3 ubiquitin protein ligase 1)
- PRRC2C (proline rich coiled-coil 2C)
- CD99 (CD99 molecule (Xg blood group))
- PTMA (prothymosin alpha)
- VCL (vinculin)
- EIF2AK2 (eukaryotic translation initiation factor 2 alpha kinase 2)
- EIF1 (eukaryotic translation initiation factor 1)
- PABPC1 (poly(A) binding protein cytoplasmic 1)
- HNRNPH1 (heterogeneous nuclear ribonucleoprotein H1)
- GLS2 (glutaminase 2)
- RASA2 (RAS p21 protein activator 2)
- DOCK5 (dedicator of cytokinesis 5)
- CPEB4 (cytoplasmic polyadenylation element binding protein 4)
- MCFD2 (multiple coagulation factor deficiency 2, ER cargo receptor complex subunit)
- HDLBP (high density lipoprotein binding protein)
- CELF1 (CUGBP Elav-like family member 1)
- TBC1D5 (TBC1 domain family member 5)
- FER (FER tyrosine kinase)
- LOXL2 (lysyl oxidase like 2)
- COL5A2 (collagen type V alpha 2 chain)
- LYST (lysosomal trafficking regulator)
- BACE2 (beta-secretase 2)
- RBM25 (RNA binding motif protein 25)
- CDK12 (cyclin dependent kinase 12)
- CBFA2T2 (CBFA2/RUNX1 partner transcriptional co-repressor 2)
- GNAQ (G protein subunit alpha q)
- NKTR (natural killer cell triggering receptor)
- NBEAL1 (neurobeachin like 1)
- MT1X (metallothionein 1X)
- ATL3 (atlastin GTPase 3)
- LUC7L3 (LUC7 like 3 pre-mRNA splicing factor)
- UMAD1 (UBAP1-MVB12-associated (UMA) domain containing 1)
- RABGAP1L (RAB GTPase activating protein 1 like)
- DSCAM (DS cell adhesion molecule)
- EXOC6B (exocyst complex component 6B)
- GULP1 (GULP PTB domain containing engulfment adaptor 1)
- CD44 (CD44 molecule (IN blood group))
- ID1 (inhibitor of DNA binding 1)
- SEMA3C (semaphorin 3C)
- ZCCHC7 (zinc finger CCHC-type containing 7)

Decreased expression (100):
- HSPA5 (heat shock protein family A (Hsp70) member 5)
- ABCA1 (ATP binding cassette subfamily A member 1)
- HSP90B1 (heat shock protein 90 beta family member 1)
- IFIT3 (interferon induced protein with tetratricopeptide repeats 3)
- TRIO (trio Rho guanine nucleotide exchange factor)
- IGFBP3 (insulin like growth factor binding protein 3)
- CDH13 (cadherin 13)
- IFIT2 (interferon induced protein with tetratricopeptide repeats 2)
- COL5A1 (collagen type V alpha 1 chain)
- MAP1B (microtubule associated protein 1B)
- AHNAK (AHNAK nucleoprotein)
- SERPINE1 (serpin family E member 1)
- FN1 (fibronectin 1)
- HILPDA (hypoxia inducible lipid droplet associated)
- MSI2 (musashi RNA binding protein 2)
- BHLHE40 (basic helix-loop-helix family member e40)
- ADAMTS6 (ADAM metallopeptidase with thrombospondin type 1 motif 6)
- ABI3BP (ABI family member 3 binding protein)
- P4HB (prolyl 4-hydroxylase subunit beta)
- LOC112694756 (uncharaterized LOC112694756)
- ADM (adrenomedullin)
- ZMIZ1 (zinc finger MIZ-type containing 1)
- DIRAS3 (DIRAS family GTPase 3)
- P4HA2 (prolyl 4-hydroxylase subunit alpha 2)
- ADAM9 (ADAM metallopeptidase domain 9)
- ZC3HAV1 (zinc finger CCCH-type containing, antiviral 1)
- PKM (pyruvate kinase M1/2)
- SPAG9 (sperm associated antigen 9)
- MAP4K4 (mitogen-activated protein kinase kinase kinase kinase 4)
- S100A10 (S100 calcium binding protein A10)
- COL4A2 (collagen type IV alpha 2 chain)
- TPM1 (tropomyosin 1)
- ZFP36L1 (ZFP36 like 1 zinc finger CCCH-type)
- SAMD9 (sterile alpha motif domain containing 9)
- STAT1 (signal transducer and activator of transcription 1)
- FGFR1 (fibroblast growth factor receptor 1)
- SDK1 (sidekick cell adhesion molecule 1)
- SUCNR1 (succinate receptor 1)
- TMSB4X (thymosin beta 4 X-linked)
- NAMPT (nicotinamide phosphoribosyltransferase)
- OASL (2'-5'-oligoadenylate synthetase like)
- ANKRD11 (ankyrin repeat domain 11)
- KCNQ5 (potassium voltage-gated channel subfamily Q member 5)
- ISG15 (ISG15 ubiquitin like modifier)
- GBE1 (1,4-alpha-glucan branching enzyme 1)
- DGKG (diacylglycerol kinase gamma)
- FTH1 (ferritin heavy chain 1)
- INSIG1 (insulin induced gene 1)
- ERO1A (endoplasmic reticulum oxidoreductase 1 alpha)
- HELZ (helicase with zinc finger)
- ZNF292 (zinc finger protein 292)
- HNRNPA2B1 (heterogeneous nuclear ribonucleoprotein A2/B1)
- GNAS (GNAS complex locus)
- PARP14 (poly(ADP-ribose) polymerase family member 14)
- WTAP (WT1 associated protein)
- CTBP2 (C-terminal binding protein 2)
- INSIG2 (insulin induced gene 2)
- LPCAT2 (lysophosphatidylcholine acyltransferase 2)
- ITGA5 (integrin subunit alpha 5)
- DDIT4 (DNA damage inducible transcript 4)
- RPS6KA2 (ribosomal protein S6 kinase A2)
- AMPD3 (adenosine monophosphate deaminase 3)
- RRM2 (ribonucleotide reductase regulatory subunit M2)
- LHFPL2 (LHFPL tetraspan subfamily member 2)
- KDM6A (lysine demethylase 6A)
- PLXNA2 (plexin A2)
- TPI1 (triosephosphate isomerase 1)
- MIMS1 (mitochondrial inner membrane structural 1)
- CALR (calreticulin)
- PDIA6 (protein disulfide isomerase family A member 6)
- DHX9 (DExH-box helicase 9)
- DYRK1A (dual specificity tyrosine phosphorylation regulated kinase 1A)
- ZMYND8 (zinc finger MYND-type containing 8)
- CCND1 (cyclin D1)
- SH3KBP1 (SH3 domain containing kinase binding protein 1)
- FAM13A (family with sequence similarity 13 member A)
- FLNA (filamin A)
- FSTL1 (follistatin like 1)
- SOX9 (SRY-box transcription factor 9)
- RNF19A (ring finger protein 19A, RBR E3 ubiquitin protein ligase)
- LRRFIP1 (LRR binding FLII interacting protein 1)
- DIP2B (DIP2 acetate--CoA ligase B (putative))
- YWHAQ (tyrosine 3-monooxygenase/tryptophan 5-monooxygenase activation protein theta)
- RUNX1 (RUNX family transcription factor 1)
- ANKRD33B (ankyrin repeat domain 33B)
- FNDC3A (fibronectin type III domain containing 3A)
- GRK5 (G protein-coupled receptor kinase 5)
- REV3L (REV3 like, DNA directed polymerase zeta catalytic subunit)
- GNB1 (G protein subunit beta 1)
- IFIT1 (interferon induced protein with tetratricopeptide repeats 1)
- WSB1 (WD repeat and SOCS box containing 1)
- DTNA (dystrobrevin alpha)
- PMAIP1 (phorbol-12-myristate-13-acetate-induced protein 1)
- CHD1L (chromodomain helicase DNA binding protein 1 like)
- PFKFB4 (6-phosphofructo-2-kinase/fructose-2,6-biphosphatase 4)
- KIAA1549L (KIAA1549 like)
- RIGI (RNA sensor RIG-I)
- THBS2 (thrombospondin 2)
- PIAS2 (protein inhibitor of activated STAT 2)
- PJA2 (praja ring finger ubiquitin ligase 2)

Gene list: Perindopril (erbumine)_A-172
Perindopril (erbumine) perturbation in A-172 cell line (Tahoe Therapeutics)
